Organism: Homo sapiens
Source: Enrichr library Table Mining of CRISPR Studies
Set type: hits from tables of published CRISPR screens

Genes (9):
AKT3, EGLN3, HIF1A, PDK1, PKM, SLC2A1, TRF, UCP2, VEGFA

Gene set: Pw hypoxic confirmed responsive id, PMC6013233 (Table1)
Study: PMC6013233
